A549 AICAR 100NM 24H
Homo sapiens, Enrichr library Sciplex Drug Perturbation Signatures 2025

Set type: genes differentially expressed after treatment with a drug or compound
Resource: https://jaspar.elixir.no/

Up-regulated or higher (499):
ABHD2, ABHD3, ABR, ABTB3, ACACA, ACBD6, ACLY, ACTN4, ACTR3, ADAM9, ADAR, ADCY6, ADGRA3, ADNP, AFTPH, AHNAK2, AKAP1, AKAP13, AKR1B10, AKR1C1, AKR1C2, ALDH1A1, ALDH3A1, ALDH3B1, ALG8,
AMBRA1, ANKRD11, ANKS1B, ANO6, ANXA1, ANXA4, APRT, AREG, ARHGAP11B, ARHGEF26, ARPC5L, ASCC2, ASPM, ATG7, ATP1B1, ATP5F1E, B3GALNT2, BCOR, BICC1, BLTP1, BLTP3B, BMP4, BMS1, BNC2, BRCA1,
BRI3BP, BRIP1, CADM1, CALCOCO2, CALR, CAPN1, CAPZA1, CAVIN1, CBL, CBX3, CCND1, CCNT1, CD151, CDK16, CDV3, CEACAM6, CENPI, CENPP, CEP128, CEP170, CEP85, CERS6, CHD4, CHD9, CHML,
CIAO1, CIP2A, CKAP4, CLIC1, CMSS1, COQ8B, COX7C, CRK, CSNK2A2, CXADR, CYBA, CYP2S1, DAPK1, DCBLD2, DCLK2, DCUN1D4, DDX51, DEPDC1B, DFFA, DGKG, DHX15, DIAPH2, DIAPH3, DIPK1A, DIS3L,
DNA2, DNAJC5, DPY19L1, DSCAM, DTL, DTWD2, DYNC1LI2, DYNC2H1, ECE1, EEA1, EIF4E, EIF4G1, EIF4G2, EIF4G3, EIF5B, ELOF1, ENO1, ENTPD5, ESYT2, ETNK1, EXOC4, FAF1, FAM13A, FANCL, FARS2,
FAT1, FBXO16, FBXO17, FGD4, FKBP9, FLNB, FLVCR1, FOXK2, FTL, G2E3, G3BP1, GABRB3, GALM, GAPDH, GAPVD1, GCLM, GEMIN5, GGA3, GIPC2, GNA11, GNB1, GNG12, GNPDA1, GOLGA4, GOLGB1,
GPC6, GRIN2B, GSTCD, GSTP1, GTF2A2, GTF3C2, H2AZ1, HAVCR1, HNF1A, HSP90AA1, HSP90AB1, HSP90B1, HSPA1A, HSPB1, HSPD1, HSPG2, HUWE1, IGF2BP1, IGF2BP3, IGSF1, INO80, INPP4B, INTS2, IQGAP1, IQGAP2,
IRF2, ITCH, ITFG1, ITGAV, ITPR2, JADE3, JAK1, KANTR, KAT6A, KDM5C, KDM6A, KIF14, KIF22, KIF3C, KIF4A, KIRREL3, KMT2A, KNTC1, KPNA6, KRT18, KRT7, KRT8, KRT81, LAMB1, LARGE1,
LARP1, LPIN1, LRIF1, LRP8, LRRC23, LRRFIP1, LSM12, LURAP1L, MAGI3, MAP2K1, MAP4, MAP4K3, MAP7, MAPKAP1, MARCHF6, MAST2, MBD4, MBOAT2, MCM4, MCMBP, MCPH1, MED13L, MEF2D, MELK, MFSD12,
MGST1, MINK1, MKI67, MKLN1, MOB3A, MPRIP, MPZ, MRPS27, MRPS34, MSH2, MSRB3, MTDH, MUC5AC, MYL6, MYLIP, NAA15, NCAPD2, NCAPG2, NCOA3, NEDD8, NEMF, NEO1, NFIA, NLN, NOL10,
NONO, NPLOC4, NR3C1, NR6A1, NRCAM, NRP2, NRXN1, NUCKS1, NUP107, NUP205, NXPE3, OLA1, OSBPL8, P4HB, PA2G4, PAAF1, PABPC1, PACSIN2, PAK4, PAPSS1, PARD3, PBX1, PBX3, PCM1, PCNX2,
PCSK5, PDE10A, PDE4B, PDE4D, PDIA3, PDIA6, PDZD8, PFDN1, PFDN4, PFN1, PGAP1, PHF20, PHF3, PIAS1, PIGN, PIGU, PIK3R4, PIP4K2A, PIP5K1A, PLCB1, PLCH1, PLD5, PNN, POLA1, POLA2,
POLE, POLR2L, PON3, PPA2, PPP6R3, PRAG1, PRDX1, PRKCA, PRKD1, PRKDC, PRKRIP1, PRPF40A, PRPF40B, PRPF8, PRR14L, PRRC2C, PSMB3, PSMF1, PTDSS2, PTK2, PTMA, PTP4A2, PTPN14, PTPN23, PTPRF,
PTPRJ, PTRH2, PUF60, PUM1, PXDN, PYGO1, RAB10, RAB14, RAB33B, RAB5A, RACGAP1, RAD51B, RALA, RALY, RANBP2, RAP1GDS1, RBBP5, RBL1, RBM10, RBMS1, RCC1, RERE, REXO2, RFX3, RHOBTB1,
RHOT1, RNASE3, RNF13, RNF217, RNF43, RNFT2, ROCK2, RPAP3, RPL10A, RPL15, RPL19, RPL31, RPL34, RPL39, RPL7, RPLP2, RPN1, RPS4X, RPS6, RPS8, RRBP1, RRM2, RRP1B, RSRC1, RTN3,
RUNX1, RUSC2, RUVBL2, SANBR, SCARB1, SCD, SEC62, SECISBP2, SERBP1, SERPINB6, SETD2, SFT2D2, SH3BP5, SIK3, SKA2, SLC25A2, SLC35D2, SLC38A9, SLC44A1, SLC71A2, SLC7A6, SLC7A7, SLC9A2, SMARCC2, SMCHD1,
SMG5, SMURF1, SMYD4, SNRPA, SOX12, SPATS2L, SPC25, SPTBN1, SRPK1, SRPK2, SRSF3, SRSF4, ST3GAL5, STAT5B, STIL, STOX2, STRN3, SUPT20H, SYNE2, SYNJ2, SYT1, TBC1D32, TCF20, TEAD1, TESK2,
TET2, TFDP2, TFPI2, TGFB1, THADA, THAP6, THRAP3, TJP1, TK1, TKT, TLK2, TM4SF20, TMCO1, TMEM117, TMEM44, TMPO, TNFAIP8, TNS3, TPI1, TPM3, TPR, TRA2A, TRNAU1AP, TSR1, TUBA1B,
TUBB, TYW1B, UBAP1, UBB, UBE2D3, UBE2E2, UBE2K, UBE2S, UBE3C, UBE4B, UBP1, UGDH, UGGT2, UHRF1, UHRF2, UNKL, URI1, USP37, USP39, USP9X, UTP14A, VEZT, VGLL4, VKORC1L1, VPS13D,
VPS25, VPS72, WDHD1, WNT7B, WWC1, WWOX, XRCC2, YLPM1, YWHAB, ZBTB2, ZBTB20, ZBTB44, ZC3H7A, ZC3HAV1, ZEB1, ZFHX3, ZNF217, ZNF518A, ZNF567, ZNF780B, ZNRF3, ZRANB3, ZZEF1, ZZZ3

Down-regulated or lower (500):
RPL18A SMYD3 MAPK6 CUX1 SHLD1 FAU SLK SLC35F3 ACTR2 PSMB7 AK3 CNTNAP3B STAT3 TPD52 CTSD SPTBN4 KANK1 HIF1A CCND3 STAG2 B4GALT1 CADM2 ZSWIM6 STIM2 ACBD3
RAB22A CDC42BPA BCAS3 BMPR1B RBM6 PTPRS QPCTL RBFOX3 SNAP25 XRCC5 ASPH MACROD2 AFF1 GOLGA2 IGFBP4 THSD4 SLC22A3 NBR1 NCOA1 TANC1 LAPTM4A GPRC5A FGFR1 PALLD YWHAZ
KIF11 ZSWIM7 PRDX5 RPL28 GSR CERT1 ETV6 MFF FGD6 KANSL1 STRBP NCEH1 EGFR USP32 MBD5 CLTC ANTXR1 ZFX ITGB5 MYO18A NEDD4 ANAPC5 ITGA3 THEM4 PAPPA
CTSB SLC38A1 RPS11 ZNF609 REPS1 TAF15 LPGAT1 TXNDC11 NHSL1 SLC25A21 THRB TANC2 FAM107B SQSTM1 RAD23B TCF12 GLS2 IMMP2L AGAP1 MTUS1 PDE7B ARIH1 ZCCHC7 AVL9 MICU1
NUFIP2 TGFBR3 DNAAF9 MUSK TEAD4 ADGRG6 TALDO1 LITAF CREBBP MYOF TOPORS KDM5B BICD1 CACNA1D WASHC4 PPP1R13B EPB41 STK39 PGM2L1 RHBDF2 ANKRD27 ATM RPS21 SESTD1 KIF13A
FNBP4 BAZ1A MAML3 PDIA4 TBC1D8 NCOA7 ZC3H12C HLA-A EPB41L1 BTG1 TRIM37 THSD7A ERC2 PPP2R5C PROC TSC22D2 SERPINE1 MED15 BSG RSU1 PLEKHH2 SVIL CA12 SNX29 EPAS1
IFT81 ELOB LHFPL2 ARHGEF28 VCP ZKSCAN1 NPEPPS PPP3CA ZFR TACC2 KPNA4 CANX KIAA1671 FAM168A CNTN1 CYRIB ARHGAP26 AKAP9 TGIF1 SECISBP2L AGPS DYNC1H1 EFTUD2 MDM2 PRKD2
TM9SF4 SPPL2A ABCC3 CEMIP2 RASAL2 MAP3K5 UBC TMCC1 BRD10 JMJD1C GPATCH8 CHORDC1 EDEM3 NFAT5 NRG1 CCDC92 STK32B ANK3 PDE8A GATAD2B PRKD3 TAOK1 RAP1B TBL1XR1 MCU
NAA25 LTBR PPM1D CUEDC1 PARM1 RPS27L PRTG PDS5A TAOK3 ZNF33A TOM1L1 ZNF207 COL4A4 DUSP5 MORF4L1 TAF1 UNK AHI1 PCED1B TTC3 INTS9 UTRN BUB1 RBM33 XRCC4
SERINC5 SLC25A43 NKTR SIN3A TPM4 CSNK1G3 CAPRIN2 PITPNC1 JPT1 PRKCSH VCL AKR1C3 ZFAND6 TMEM131 RDX RALGAPA1 USP15 COL4A5 APPBP2 KDM3B HMBOX1 LRRFIP2 ARHGEF12 RPL38 ARL15
NAP1L1 SLC2A6 NR1D2 ASH1L PTPN1 CDC27 NOTCH3 TENT2 ITGB1 PHLPP2 DST SSR1 BHLHE40 UBE2Z CDR2 RSF1 TUG1 DAD1 PLA2G4A ZMYM2 OPHN1 SMAD2 RNF213 DRAM1 SENP5
CHN1 EEIG1 SCN9A ATXN3 SDCCAG8 ARHGAP42 MAP3K14 GIPC1 TACC1 COMMD10 TNRC18 NUDCD3 ZNF251 FOXK1 AVEN KCNT2 ARFGEF3 PCNX4 R3HDM1 USP4 XPO1 JADE1 VCAN SBF2 APP
SLC20A1 S100A6 FHIT SPOP RAB1A MUC13 WDR44 BAIAP2L1 RPS14 GCLC NT5C2 SLC25A13 USP53 CP RPL11 DYNC2I1 SLC12A2 LCLAT1 STT3B KATNBL1 USP25 ATXN10 CYB5B EML4 DNAJC1
SCAI MLXIP IDE SEMA3C STK10 NPAS2 PPP6R2 SYNGR2 SLC20A2 ATP5MC2 PLOD1 SRP54 RPL13A PUM2 EAPP ARHGAP5 LRP1B SPATS2 DOCK5 TMSB10 WDFY2 CCT5 TSPAN14 RAB6A RHEB
TNRC6B RPS6KB1 UACA DIP2C BASP1 NUMBL FER WSB1 CNNM2 ACTN1 GARRE1 EHBP1 NSMCE2 WDPCP KLF7 VPS54 ZCCHC10 TFCP2 NQO1 ARHGAP18 SPECC1 AGFG1 MFHAS1 MAP1B DPY19L3
SUZ12 ARID1B LASP1 PHGDH MRPS35 LGALS3BP OSBP JARID2 PER2 TBCE CEP350 TTC28 MTHFD1L BMERB1 ATRX ENOSF1 AXL MLPH R3HDM2 CRTC3 RRAS2 KCTD20 MYO1D SF3A3 SINHCAF
EFNA5 G3BP2 RHPN2 CTNNA1 MUC5B LTBP3 AARS1 UGP2 TFPI AP2B1 TTL LRP10 RAB3GAP2 RIN2 NTN4 LRBA ZSCAN5A CACNA2D1 CALD1 ARFGEF1 PPHLN1 PARD3B ATP5MF PHLPP1 FCGBP
ARFGEF2 MTCL1 EIF2S2 UBR2 TAF2 TOP2B MYO10 SLC22A23 THUMPD2 MAGT1 UBR5 NUCB1 TP53 NCOR1 LRMDA PDAP1 CLTA DCTN4 ASXL2 RMP64 MYO5A TRIP12 BTRC TNFRSF10B GDNF
MEF2A GMPS SH3PXD2A CAPNS1 FILIP1 OGA IER3 LRP12 SLC38A2 VPS13C PTBP3 SYNE1 HIPK3 LPP FAM177A1 RNF34 CABLES1 TCP11L1 ASAP1 PDE1C CDC42SE2 OSMR SLA2 RACK1 PTGR1
GPR107 UBR1 TXNRD1 GRAMD1B CCAR1 MAN1B1 NEK9 ACTR10 PSEN1 DNAJC10 CLIP4 FBXO11 CHD3 PPP2R3C AKT3 LARP4B GPCPD1 KRIT1 COPA IGF1R BRAF TM7SF3 UBE2G1 HACD2 TOM1L2
